Gene set: LJP007 HCC515 24H-dacomitinib-3.33
Species: Homo sapiens
Database: Enrichr library LINCS L1000 Chem Pert
Set type: genes differentially expressed after treatment with a drug or compound
Resource: https://clue.io/

Up-regulated or higher (70):
CASP7, NNMT, IGFBP2, AP1M2, TRAPPC6A, GALC, CXCL5, CLU, KRT19, KLHL24, H2BC12L, ZSCAN18, SYBU, SORBS2, NUPR1, CCPG1, ALDH3A1, TSPAN12, TBC1D16, PYCR1, FGF9, PAPSS2, PDK4, ALCAM, BAD,
NR3C1, C6orf62, ACTR2, TNFSF10, TNNT1, FAM171A1, SHANK2, DEFB1, HBB, ALDH1A1, VAT1, VTCN1, UGDH, PLPP2, ASNS, FGFR4, CTSD, SPINT2, DHCR24, TNNC1, PTCH1, PDLIM5, SPON2, FGB, ADH1B,
LCN2, H1-2, VWF, GPNMB, MAGED2, COQ8A, LY75, TFEC, JUP, SCNN1A, ALDH3A2, WDTC1, CCDC92, CUX1, HCAR3, KLK8, HMOX1, SST, EPCAM, ENPP4

Down-regulated or lower (69):
DUSP6 RUBCNL HTRA1 CDC42EP3 CEMIP PTPRZ1 SPRY2 IGHD YME1L1 AP1S2 STEAP3 UPP1 IL13RA2 IER3 HBEGF PLAUR AGPAT5 PLAT SPRY4 PHLDA2 PITPNC1 TMEM158 CCL2 WNT5A GPM6B
UBE3C CTPS1 SHB HMGB2 SLC16A3 FGFBP1 PLPP3 DUSP4 CEACAM6 SOX9 MOXD1 ACOX2 CEACAM1 PLK1 EPS8 CTSE YRDC CRYBG1 SYNCRIP PTX3 LMO3 COL9A3 CHIC2 COL6A2 FOSL1
SPINK5 HPGD DMD CXCL14 SNX7 STC1 NT5E DHFR ETV5 IPO7 CALM1 COL1A2 CTSZ NRN1 PHLDA1 VEGFA FST CHST2 CRELD2
